# CHPF

Organism: Homo sapiens
Source: Harmonizome dataset LINCS L1000 CMAP CRISPR Knockout Consensus Signatures
Set type: gene perturbation
Association: gene-gene associations by differential expression of gene A following perturbation of gene B
Measurement: gene expression by L1000 assay

chondroitin polymerizing factor.  (NCBI Entrez Gene Database, 79586)

Increased expression (250):
S100A7, CXCL12, S100P, IMPA2, STAT3, DNAJA3, IFITM1, HBB, COQ8A, NEBL, IFRD2, PI3, COG7, WASHC4, JADE2, ISG20, HOPX, F2RL1, CEACAM5, CARHSP1, AQP3, SLC27A2, GCH1, HERC5, ERAP2,
LYZ, SCNN1A, HPGD, MYBL2, ALCAM, GMDS, TFF1, ARG1, PCSK1N, MT1H, CARMIL1, MT1HL1, ASH2L, RNASEH2A, PLPBP, MT1F, ERLIN2, ALDOA, LGALS13, MT2A, SPRR1A, GPI, CALML5, CA2, OASL,
EMP2, GPR171, ASF1B, HMOX2, EIF4EBP1, GBA3, HSPB1, TFPI, PEBP1, ELANE, CLIC3, SPINK5, MT1G, PHB2, CCNG1, SPRR3, CDCA4, SPRR2B, DEFB4A, ADGRG6, CLU, HOXB7, PAH, RNASET2, CDCA3,
DKK1, PRMT1, RAB11FIP1, OIP5, IFI27, FBLN5, TARP, BCL11A, SELL, ALDH5A1, MX2, RIGI, HYAL1, STX7, SNRPB, TIMM17B, NQO2, CYP3A5, CHEK2, SET, AURKB, POLR2I, SNRNP25, MAT2B, ACAA2,
PHF11, PSMC3, EIF3K, BRCA1, DLST, BIRC5, DCXR, EPHA1, GUCY2C, NCOA3, AKR1B10, ANXA6, POF1B, CLDN10, TFDP1, LTB, RPP40, UNG, RHCG, IDE, TRMT2B, NUP37, LAGE3, RPS6KA1, NDUFAB1,
UXT, EIF5A, PEX3, PRDX2, CSTA, MRPL36, CXCL14, ME2, RHOB, C7, EAF2, COPS7A, SLC38A2, IL32, PLS1, SPRR1B, SDC1, ILK, CASP4, HAL, RIPOR2, SLC17A3, MYO1C, ATP5PD, SP110,
PRKCH, TCF21, CRCT1, ELAVL1, MRS2, MSRB1, ATRAID, ZNF91, RCN2, PIGP, ZNF185, NDUFC1, HSPD1, PRKD3, GCA, MT1E, HSD11B2, DHTKD1, EEF1A2, CFLAR, P2RY14, IDH2, SRPRB, SMAGP, ITK,
MRPS18B, DTWD1, ETFB, MRPL17, KRT1, RRAS2, GATD3, DCTPP1, TDP1, FXYD3, COX6B1, BHMT, TYRP1, U2AF1, LSM1, GZMB, LXN, IL10RB, MAL, HERC6, B3GNT1, ALDOB, DDHD2, DHRS3, ECI2,
HELLS, MTHFD1, DSG1, WDR43, FZD6, TLR4, ISG15, VAMP5, NEK7, SORD, PAFAH1B3, DSP, FANCA, NCAPD2, CNN2, BDH1, MRPL39, FCN3, IFITM2, GATA6, GINS2, RMND1, ANO10, VNN1, TMEM50B,
CDC42, ADH1B, GOT2, ACE2, PTGER3, SLC25A15, ENO1, LY6D, GLTP, PHACTR4, ICAM3, TGFBR2, CCNA2, SKIC8, BFAR, RHOF, GINS1, LGALSL, GUSBP3, PSMB9, UQCRC2, IVL, IER2, COQ9, SKAP2

Decreased expression (249):
PEG10, PTN, TGFBI, SSBP2, PTGS2, HMGCS1, APOD, NID2, LTF, LYN, TFPI2, MXRA5, FTH1, MAOA, VEGFA, CYP1B1, GSDME, LGALS1, ADGRF5, OLFML2A, SGCE, FN1, PLK2, GNAI1, ELOVL5,
LEF1, PTK2B, IPO13, PAN2, PLAAT3, CHI3L1, CFB, KIAA0930, HSPA6, PDLIM4, AGAP1, CPB1, SNAI2, DCLK1, SMYD3, NEAT1, PLXND1, NUPR1, DEGS1, CNN3, G0S2, RNF19B, RTN2, RCBTB2, MAF,
TLN1, SKIC2, ARHGEF40, STK26, RTN1, SCGB1D2, RNASE1, SCPEP1, EFHD2, TRIO, HDAC9, COL15A1, RPS4Y1, SMAD7, FAM110B, JAG1, MATN2, TPSAB1, DUSP10, PTP4A2, LRP12, PLXDC1, WDR7, GNAS, NCAM1,
LGR5, UCHL1, MET, ADO, KIF5B, PDE4A, SCG5, ARHGDIB, HLA-DQA1, ADAM9, TSPAN15, RGS5, SLC29A1, STAB1, ZBTB18, BHLHE41, GALNT7, IGF2R, DGKD, PID1, CDC42EP3, CP, DEPTOR, ZSWIM8, DCX,
ALOX5, GGA1, FCGR2A, APLP2, FCER1G, DDX3Y, STC1, A2M, JCHAIN, LAMB1, PCP4, GRB7, INPP5A, FBXL7, DOCK9, COL9A2, ACSL3, GREM1, PLAAT4, DNM1L, CD14, EML3, KRT19, OGFRL1, RIN2,
SYNM, ADAM10, SUN1, INPPL1, PXN, PDGFC, EMP3, SCN3A, SLC7A8, COL16A1, LMNA, YBX3, MICALL2, NBPF10, PMP22, KCTD12, TBC1D12, SLC2A6, RTN3, LIMCH1, SOX9, H2BC12, GNG11, CDK5RAP3, ASNS,
H1-2, SPON2, PLAAT1, MBL2, ARID1A, FCGR2B, ASS1, FCGBP, CLCN4, SUGP2, GADD45A, FAM117A, SYBU, DYNLL1, RAMP1, ARHGAP29, SERPINB2, SC5D, BASP1, FXR1, KDM5D, ANGPT2, CX3CR1, SNRNP70, PTPRD,
HMOX1, PTPRE, VAMP1, PEG3, PDZRN3, PGGHG, ZFPM2, MAP1B, TMEM255A, SFRP4, PRKAR2B, GALC, DNMT1, ZBED2, FIS1, CPSF4, NIBAN1, RBFOX2, PYGL, USP3, CTSZ, ZNF423, PCDH17, CUL9, BRD2,
PICALM, MARCHF6, CD320, EFNB2, HES1, CHST1, IGFBP1, BEX4, MPPED2, MYO10, RRAGA, EMP1, NARS1, FADS1, RGCC, ITM2A, HOMER2, CCN3, IFFO1, ADCY1, KCNJ2, CTSK, KRAS, PARP8, FAM13A,
AKAP8L, PFKM, AHR, KIF1A, FNDC3B, LAMP2, NME5, DROSHA, NBEA, CD209, CHN1, AGRN, GOLGA8A, SSX1, KLHDC10, SDCBP, PBXIP1, TNC, PXDC1, LPAR1, ANXA1, EIF6, VTCN1, HAUS3

Link: https://ncbi.nlm.nih.gov/gene/79586
